Perturbed factor: ARNT (DataSet_01_317)
Species: Homo sapiens
Database: KnockTF
Method: differential expression after knockdown or knockout of a transcription factor or cofactor; direction is not given

Most changed genes, in the source's order (500):
PNCK, TNFSF10, KISS1R, CYP2J2, EGLN3, LYN, SIGLEC6, COL17A1, NDRG1, CAV1, ZNF395, GPR146, PTH1R, FSTL3, ADGRF5, TGFB2, CYP1B1, CCND1, TM4SF5, EMILIN2, PAM, STC1, SACK1D, FOS, PEG3,
ASCL2, PLA2G7, ABCA7, KRT86, EFNA1, SFRP1, PLAC1, MGAT3, CCN2, IGSF3, CDCP1, SLC6A10P, SASH1, CXCL16, IGF2, HSD11B2, SLC2A3, LIMCH1, SHROOM4, FRZB, PFKFB4, ADGRG6, FGFR3, ANGPTL4, CYP26A1,
DSP, SERTAD2, LDHA, SLC16A9, INS-IGF2, RASL10A, P3H2, SGK1, NPPB, NRIP1, GPC4, SLC2A14, GPX3, MAPRE2, MAN2B2, SEMA4C, AXIN2, IFNGR2, GAPDH, PLOD2, SLC2A1, TNNI2, NR2F2, ARHGEF3, PFKP,
DHRS3, TLE6, SLC16A3, CMTM4, MEGF6, AFAP1, SNX10, DSC2, NLGN2, DACT1, GALK1, LHFPL6, TSC22D3, SYNPO2L, KCNF1, UCA1, OAF, DUSP1, CRYAB, PSG10P, DDIT4, SLC25A37, ETS2, S100A6, SERPINB2,
SLC40A1, SLC6A2, KRT17, UCK2, ACVRL1, LOX, FBXO2, KCNK1, NPTX1, IGFBP3, TARBP1, PPFIBP2, TUBA4A, HOPX, CRH, KCNJ2, LIFR, HK2, PLIN2, SLC6A8, TMEM45A, FAM174B, PLEKHA2, INHA, TMEM91,
CYGB, PSG11, TNFRSF1B, GLIS3, FOXC1, PORCN, NECTIN4, SPNS2, SHROOM3, CCNG2, CRISPLD2, CTPS1, SCIN, EPHB2, PLA2G10, UGCG, CXCR6, PDGFRB, PRKAB2, CA2, DNMT1, RNF144B, EVA1A, AHNAK, PPME1,
WFS1, TUBB2A, NEK7, LGALS13, P4HA1, CGNL1, KRT34, ANXA4, RDH13, GALM, KRT19, DIO2, MMP12, APOBEC2, SRI, UBE2Q2, CMTM3, IDH2, NEK6, LEP, SLC38A9, TPBG, ARHGAP45, PTBP3, HEY1,
S100A4, ACTA1, PKP2, CEP85, CITED2, NOCT, SEL1L3, IRF8, ENG, STK24, TNFAIP8, NOS2, DYSF, FTH1, PLAC8, VTCN1, PARP4, GJA1, BCL6, SCARB1, ARNT, ELF4, H2AC25, TPM1, MME,
PDK3, MTMR10, ZFP36L1, IFI27, PHYHIPL, BLZF1, PLPP3, ATP7B, FAM117B, TECPR1, TCL1B, RASL11B, LAD1, ELK1, TGFBI, GAB2, CPNE8, FAM131A, PHLDA2, NOTUM, MEP1A, ALPL, TMT1A, EEF1A2, ID2,
ANTXR1, SLC5A6, CCL25, DPYSL2, ARNT2, RAB8B, ERO1A, CAV2, TMBIM1, DOCK5, ANXA8, AXIN1, FAM120AOS, KISS1, MID1, IQSEC1, REEP1, JAK1, IL10RB, MAG, FURIN, CORO2A, ANXA2P1, IFIT1, ITPR3,
PTN, DPP4, RIPOR1, PPARG, CDK5RAP2, OAT, LOC100129034, ADHFE1, LAMP3, RAB3IL1, ACAD11, ADGRG1, UBASH3B, CYP26B1, DEGS1, ASPHD2, IL1R2, ESRRG, HS3ST1, FAM110A, FHL2, ST3GAL6, ARHGEF16, BNIP3L, IFIT3,
LRRC1, FYB1, ITGA1, TREML2, PERP, ANKRD37, CYFIP2, LGALS14, ANKRD24, PSTPIP2, UGP2, CRKL, PXN, HSPB8, GKN1, CNOT8, NPTX2, MAPRE3, IFITM1, PSG1, PGF, TPI1, GADD45A, CCL5, KLF6,
STAT4, FUT8, LAMA5, RAPGEF2, LMNB2, BCAT1, PSG7, HSD17B1, MAOA, SLCO4A1, EVL, WEE1, SMARCA1, RIMKLB, DOCK11, TACC2, GSE1, ST3GAL4, H19, TM4SF1, SLC44A1, AMOT, FOXJ2, BAMBI, PYGL,
PDCD4, CST6, CYP1A1, PHKA2, LHX2, DAB2, RPL3L, PLIN5, EMX2, CEBPD, CCDC28A, AGXT, RILPL1, FKBP4, MFGE8, GH2, QPCT, TMEM14A, BUD23, ZNF185, ZNF614, SLC25A19, DFFB, DLX5, TEK,
ATXN1, EDNRB, CSHL1, SPAG8, NMNAT2, PRKCE, ISG15, SOD1, KHDRBS3, CORO1C, LRRFIP1, TIMP3, CD274, SGSM2, IER5, SFXN4, SOX4, MET, PLEKHA5, VGF, ECHDC2, APH1B, HTRA1, COL27A1, CD320,
WWC3, PRRG1, FAT2, PCSK6, LASP1, FAT1, FAM184A, KRT81, XRCC2, SLC36A1, TLCD5, NBPF9, MCUB, ANKRD1, CHCHD10, IFI35, PTPRU, PRDX6, ATP6V0B, EXPH5, SLC9A1, IFNAR2, SLC27A1, LUZP2, ODZ3,
MINDY4, DACT2, MGC87042, ARHGAP21, SLC7A8, PSG9, LPP, ATP9A, SLC66A3, STK26, RNASET2, PRKCZ, TAC3, DEPDC1B, H2BC21, PAG1, ADRM1, MX2, SIAH1, PSMC3, COL4A2, IFITM2, FAM89A, EID2B, ERGIC1,
RSAD2, DUSP14, KANK4, ALDOA, POGLUT3, DCP2, CORO6, NECTIN3, SERPINE1, ESAM, SSTR2, PIK3C2B, HAMP, SDC4, WDR41, ZNF593, ARL4A, CATSPER2, TLE2, CGB7, HEXB, TCHHL1, PSG2, SGCE, DHRS2,
CAB39L, MOB3A, ACOT11, LOC255167, TMEM176B, CRYBG2, NPM3, LOC100128288, CD200, IFITM3, PRPSAP1, NAV1, CCND3, TSPAN13, HMGCS1, PEA15, IRS2, FNBP1L, MMD, CCDC125, SSH2, FHDC1, NCLN, SLC71A3P, DYNLRB1,
ALPP, B4GALT1, ITGA2, FBXO21, CDH5, COQ10B, PRMT1, LOC389765, IFIT2, MX1, MBD4, HCAR1, CLDN1, NAXD, SLC25A51, NODAL, METTL21A, DHRS7, BMS1P1, P4HA2, ZNF331, XAF1, GFOD1, CFAP74, RPS7
